# CPC016 ASC 24H-camptothecin-10.0

Organism: Homo sapiens
Source: Enrichr library LINCS L1000 Chem Pert
Set type: genes differentially expressed after treatment with a drug or compound
Resource: https://clue.io/

Up-regulated or higher (49):
ABCA5 ANO1 ANO10 AP2S1 ATG9A ATP6V0A2 BAP1 BIN3-IT1 CARMIL1 CDH13 CDK4 CEP83 CLEC16A CNOT4 CPNE3 CREB3L1 DAG1 DDB1 DDB2 DERA DSTNP2 EGFR ERBB3 F3 FAM163A
FOXC2 GYS1 HUS1 IL6ST KCNK5 KIF18B KNOP1 LSM14A NALF2 NOX4 NR1H2 NTRK2 P4HTM PNP PTPN6 RAB3GAP2 RENBP SLC17A7 SLC25A46 TAF1A TAF7L TFEB UBE2C UBQLN2

Down-regulated or lower (107):
ABCC8 ABL1 ABR ADAM28 ADCY1 ADH5 ADK ADRB3 AFF1 ALG12 ALOX5 AP3S2 APC2 APOBEC3A ARHGAP32 ARHGAP33 ATP6V0E1 BAD BCL6 BCR BIRC2 BMP3 C2orf68 C2orf72 CACNB1
CACNG5 CACYBP CALY CARD10 CASKIN2 CD40 CD6 CD7 CDC14B CDC20 CENPC CEP68 CEP85 CGREF1 CHD7 CHN2 CHRDL1 CHRNA4 CHRNG CLCN7 CLEC7A CLTA CLTB CLU CR2
CTSE CXCR5 CYP1A2 CYTH1 DENND2D DENR DLEC1 DUX1 EGR1 EIF5A EML3 ENSA EPS8L2 ESRRA FAM53B FGFR2 FKBP1A GFAP GJB5 H4C4 HBB HK2 HNRNPD IFRD1 IFT74
IFT81 IL27RA IQGAP1 ITGB4 KANSL1L KCNK15 KIAA0509 MFSD1 MIA2 MPP3 MSH6 MUC1 NAV2 NAXD NOTCH1 NPBWR2 NPRL2 NRF1 NRTN NTRK2 P2RY2 PAK4 RAB21 SKIC2 TMA16
TMEM8B WDR83OS XK ZMIZ1 ZNF821 ZNF83 ZNF862
